Gene set: Dexmedetomidine_NCI-H596
Species: Homo sapiens
Database: Harmonizome dataset Tahoe Therapeutics Tahoe 100M Perturbation Atlas
Description: Dexmedetomidine perturbation in NCI-H596 cell line (Tahoe Therapeutics)
Set type: drug perturbation
Association: gene-drug perturbation associations by differential expression of gene following drug perturbation
Measurement: gene expression by RNA-seq

Increased expression (100):
ERO1A AKAP12 LOC112694756 DSCAM IGFBP3 LMO7 HSPA5 SMG1 GPRC5A ANKHD1 TMSB4X MYO6 RBM39 TBC1D22A UBR5 WAC SLC38A1 ITGB1 AHNAK RBPJ RPL12 HSP90AB1 CALM1 ANXA2 YWHAZ
SERPINE2 CCNI RNASE1 P4HA1 ZMYM2 ABTB2 LDHA FLNB MYOF ADAM10 ADAM9 TSC22D2 VEZT NDRG1 PLOD2 NFAT5 HIPK3 MKLN1 FMN1 SBNO1 GNB1 FTH1 RPL11 ACTG1 TMTC2
RPS3 PABPC1 RYBP RAB7A EIF4G3 GOLGA4 MYCBP2 OGA RNF213 KTN1 SLC38A2 KAZN CTBP2 SLC2A3 KANSL1 NUP58 MARK3 TBL1XR1 GPATCH2L N4BP2L2 IGFBP5 ANKIB1 KMT2E RAB6A ZFR
ZFAND3 SPAG9 GSK3B NF1 SMAD3 ACTN4 RB1 TNFRSF10B MED13L TMSB10 SLTM RPS12 RBM25 RERE ATP2B1 CD44 RPLP2 CUL5 ROCK1 ELOF1 ARHGEF12 RPL5 MACF1 MAML2 PKM

Decreased expression (100):
- PDE4D (phosphodiesterase 4D)
- HSP90B1 (heat shock protein 90 beta family member 1)
- FN1 (fibronectin 1)
- ZC3HAV1 (zinc finger CCCH-type containing, antiviral 1)
- APP (amyloid beta precursor protein)
- KMT2C (lysine methyltransferase 2C)
- FNDC3A (fibronectin type III domain containing 3A)
- TPT1 (tumor protein, translationally-controlled 1)
- HNRNPU (heterogeneous nuclear ribonucleoprotein U)
- PLCB1 (phospholipase C beta 1)
- SND1 (staphylococcal nuclease and tudor domain containing 1)
- CDH13 (cadherin 13)
- MYO1E (myosin IE)
- SRGAP1 (SLIT-ROBO Rho GTPase activating protein 1)
- RORA (RAR related orphan receptor A)
- VIM (vimentin)
- TAX1BP1 (Tax1 binding protein 1)
- JMJD1C (jumonji domain containing 1C)
- PGK1 (phosphoglycerate kinase 1)
- PARD3 (par-3 family cell polarity regulator)
- ELOVL5 (ELOVL fatty acid elongase 5)
- BBX (BBX high mobility group box domain containing)
- DCBLD2 (discoidin, CUB and LCCL domain containing 2)
- NAMPT (nicotinamide phosphoribosyltransferase)
- ITGA2 (integrin subunit alpha 2)
- MT2A (metallothionein 2A)
- PRRC2C (proline rich coiled-coil 2C)
- CPEB4 (cytoplasmic polyadenylation element binding protein 4)
- RPS6 (ribosomal protein S6)
- TAS2R14 (taste 2 receptor member 14)
- DOCK4 (dedicator of cytokinesis 4)
- INTS6 (integrator complex subunit 6)
- PTK2 (protein tyrosine kinase 2)
- AGAP1 (ArfGAP with GTPase domain, ankyrin repeat and PH domain 1)
- TANC2 (tetratricopeptide repeat, ankyrin repeat and coiled-coil containing 2)
- HSPH1 (heat shock protein family H (Hsp110) member 1)
- RIGI (RNA sensor RIG-I)
- PDE10A (phosphodiesterase 10A)
- MAP4K4 (mitogen-activated protein kinase kinase kinase kinase 4)
- PDE3A (phosphodiesterase 3A)
- PDLIM5 (PDZ and LIM domain 5)
- PTMA (prothymosin alpha)
- ABL2 (ABL proto-oncogene 2, non-receptor tyrosine kinase)
- SHANK2 (SH3 and multiple ankyrin repeat domains 2)
- HSP90AA1 (heat shock protein 90 alpha family class A member 1)
- NBEAL1 (neurobeachin like 1)
- RPL26 (ribosomal protein L26)
- TCF12 (transcription factor 12)
- FNDC3B (fibronectin type III domain containing 3B)
- ADIPOR2 (adiponectin receptor 2)
- KDM2A (lysine demethylase 2A)
- SLC2A13 (solute carrier family 2 member 13)
- LRRFIP1 (LRR binding FLII interacting protein 1)
- MARCHF7 (membrane associated ring-CH-type finger 7)
- PTBP3 (polypyrimidine tract binding protein 3)
- ASPH (aspartate beta-hydroxylase)
- SMYD3 (SET and MYND domain containing 3)
- EXT1 (exostosin glycosyltransferase 1)
- ESYT2 (extended synaptotagmin 2)
- AOPEP (aminopeptidase O (putative))
- ERC2 (ELKS/RAB6-interacting/CAST family member 2)
- AP3B1 (adaptor related protein complex 3 subunit beta 1)
- ALCAM (activated leukocyte cell adhesion molecule)
- RASSF8 (Ras association domain family member 8)
- MAP4 (microtubule associated protein 4)
- RPL35A (ribosomal protein L35a)
- RAD51B (RAD51 paralog B)
- GPC6 (glypican 6)
- TLK1 (tousled like kinase 1)
- SETD5 (SET domain containing 5)
- YWHAG (tyrosine 3-monooxygenase/tryptophan 5-monooxygenase activation protein gamma)
- THSD4 (thrombospondin type 1 domain containing 4)
- HNRNPD (heterogeneous nuclear ribonucleoprotein D)
- EIF1 (eukaryotic translation initiation factor 1)
- ZNF292 (zinc finger protein 292)
- GRB10 (growth factor receptor bound protein 10)
- BRIP1 (BRCA1 interacting DNA helicase 1)
- MCL1 (MCL1 apoptosis regulator, BCL2 family member)
- CERS6 (ceramide synthase 6)
- RAB10 (RAB10, member RAS oncogene family)
- GPHN (gephyrin)
- H3-3B (H3.3 histone B)
- ZSWIM6 (zinc finger SWIM-type containing 6)
- UBC (ubiquitin C)
- SRPK2 (SRSF protein kinase 2)
- GMDS (GDP-mannose 4,6-dehydratase)
- GNPDA1 (glucosamine-6-phosphate deaminase 1)
- FTL (ferritin light chain)
- HNRNPA2B1 (heterogeneous nuclear ribonucleoprotein A2/B1)
- RPL23 (ribosomal protein L23)
- ADAMTS6 (ADAM metallopeptidase with thrombospondin type 1 motif 6)
- CNOT4 (CCR4-NOT transcription complex subunit 4)
- SQSTM1 (sequestosome 1)
- DNAJA1 (DnaJ heat shock protein family (Hsp40) member A1)
- STIP1 (stress induced phosphoprotein 1)
- NAP1L1 (nucleosome assembly protein 1 like 1)
- KDM3A (lysine demethylase 3A)
- PTPRM (protein tyrosine phosphatase receptor type M)
- RPL37A (ribosomal protein L37a)
- HERC4 (HECT and RLD domain containing E3 ubiquitin protein ligase 4)
